Organism: Homo sapiens
Source: Enrichr library LINCS L1000 Chem Pert Consensus Sigs
Set type: genes differentially expressed after treatment with a drug or compound
Resource: https://maayanlab.cloud/sigcom-lincs/#/Download

Up-regulated or higher (248):
PCOLCE2, TCF4, TNFSF10, TLR4, THAP11, NETO2, KRT23, ID1, CKAP4, TBC1D9B, HBB, PALMD, SNRPE, FABP4, CXCL9, IFI16, MRPL15, LRRC8D, KRT13, EMP1, KRT7, MGAT2, ST6GAL1, HNMT, GIMAP6,
HOXC10, PTGER4, ESR1, ITGAE, AUTS2, STARD7, MMP9, PRKACB, STAB1, DSG3, S100A8, CCR2, PTX3, CRISP3, RNASE6, KLF4, MRPL3, CALML3, MGP, SOX17, LGALS2, NUP50, PPA1, P2RX5, SORBS2,
GTPBP8, SLC22A1, GABRP, GSTA1, ECHDC3, CADM1, MAGEA6, IDO1, DKK1, CXCL13, NRP1, LY96, NPTX2, ARHGEF3, ASAP2, EPHX1, ASGR2, CD48, STEAP1B, OPN3, CELSR1, SERPINE2, SDC2, SMAD7, PUS7,
PLXNA2, KRT16, RRS1, USP13, IKZF1, SMAD1, IGFBP2, SERPINA1, ALCAM, CD14, SOCS1, SH3BP4, PPL, DPYD, ACYP2, HPN, ANPEP, TOR1A, NNMT, CORO1A, GLIPR1, TRPV2, GNG11, TMEM14A, PTDSS1,
S100A2, ACOX2, COLEC11, BCL11A, KRT5, MPZL2, SPRR1A, TBC1D9, NR2F2, SOX11, PLEKHJ1, HMGN3, KCTD12, SCNN1A, GIMAP4, RBM34, PDGFC, TM4SF1, ZDHHC13, CPB1, VPS51, CLEC10A, KIT, SAMHD1, CYP2A6,
TSPAN4, SPRR3, KRCC1, CP, DCPH1, PEG10, ADCY9, COTL1, VAMP8, ARHGDIB, DNAAF2, RTN1, ALDH3A2, RRAD, AHNAK, MRPS33, CCL19, KIF20A, DENND1B, SCGB2A1, KRT15, DCLK1, TMT1A, MAOB, AKR1C3,
WDR3, KLK3, CRNKL1, TACSTD2, LSM5, C1QA, EMX2, SPEN, MSLN, HACD2, AKR1C2, CRHBP, CLDN7, PLAC8, DOCK10, UGDH, RFTN1, TPD52L1, CAMKK2, MAGEA3, ENG, FCHSD2, SPRR1B, MUC16, NOP16,
TFEC, STX1A, BASP1, DLK1, TIMM9, ATXN10, SCO2, KRT6A, TRPS1, PDE2A, EPB41L4B, FAM3C, AGTR1, EPHA2, RAP1GDS1, KRT6B, IGFBP4, CLEC2B, FBXL14, TNMD, LAPTM4B, KRT17, DEFA4, CES2, C1QBP,
HMOX1, MAP7, OSBPL10, MFSD1, CXCL12, MAFB, STAP1, ARHGAP29, CA12, DCK, ABLIM1, S100A7, UFC1, S100A10, RAD23B, MECOM, GDI2, DNASE1L3, MAMLD1, LTB, MYOF, S100A9, BAZ1A, TGFBI, FCER1A,
CSTA, RRAS2, EVI2A, KRT19, NOTCH2, GNAS, RRM2, PCLO, ADH7, KRT14, RESF1, ZBTB16, AQP3, CD40, STAR, TP53I3, ADAMDEC1, CHST1, ZNF512B, ZNF395, BHMT2, CD163, ARL6IP5

Down-regulated or lower (247):
ABCG2, ACLY, ACSBG1, ACTA2, ACTG2, ADD3, AGR2, AKAP8L, ALDH1A2, ALDH1A3, ALDOA, ALDOC, ALOX15B, ANO10, AP2B1, APLP2, APOLD1, AQP1, ARHGEF10, ASPN, ATF3, ATF4, ATP10B, ATP1A2, BNIP3L,
BSG, C1QTNF3, CA2, CALCOCO2, CASP2, CCK, CCL4, CCN3, CCND2, CD81, CD99, CDC20, CDC45, CDCA4, CDH17, CDK5RAP3, CHAC1, CHI3L1, CLIP2, CNN1, COL10A1, COL11A1, COL5A2, COLEC12, CPEB1,
CRISPLD2, CTNNB1, CTSE, CTSK, CXCL3, CXCL5, DDIT3, DDIT4, DHCR7, DHRS11, DHRS2, DNTT, DUSP5, E2F2, EDNRA, EDNRB, EGR2, EGR3, EIF2S3, EIF5A, EPS8L3, F3, FA2H, FABP7, FADS2,
FAM117A, FAR2, FAXDC2, FBLN1, FBLN2, FGF1, FLNA, FMO2, FOXF1, FOXF2, FOXO4, FTH1, GABARAPL1, GADD45B, GAL, GAS1, GAS7, GOLGA8A, GPC4, GPM6B, GPR137B, GPRC5B, GPX2, GREM1, GSTP1,
GULP1, GYG2, HACD3, HELLS, HEPH, HLA-F, HMGCS1, HNRNPH2, HOXA5, IFI27, IFI6, IFITM1, INHBA, IRS2, ITGB4, JAM2, JPT1, KCNMB4, KDELR3, KDM3A, KRT20, LAGE3, LAMA4, LAMB1, LGALS1,
LGALS3BP, LOXL2, LRP4, MARCKSL1, MBOAT7, MDK, MME, MMP12, MOXD1, MPDZ, MPP1, MTMR11, MXI1, MXRA5, MYH10, NAMPT, NAP1L2, NARF, NFAT5, NFKB2, NOSIP, NPIPB3, NR4A1, NR4A3, NRIP3,
NUP85, OGA, OGT, OLFML3, P4HA1, PAN2, PCP4, PDGFD, PDGFRL, PDK4, PDLIM1, PFKFB3, PFKL, PGC, PGK1, PLAU, PLCXD1, PLP1, PLS3, PMP2, PNMA2, POSTN, PRDX1, PRDX2, PRSS3,
PSAP, PTBP2, PTCH1, PTP4A1, RAB11FIP1, RAMP1, RARRES1, RARRES2, RBBP4, REG1A, RELN, RGS1, RGS2, RRAGD, S100P, SCD, SCUBE2, SEMA5A, SFRP4, SH3GLB2, SLC12A2, SLC16A1, SLC25A37, SLC2A3, SLC39A4,
SLIT2, SMTN, SORBS1, SOX10, SPAG4, SPAG9, SPARC, SPINK1, SPRY1, SRC, SULT1C2, SYNM, TCIM, TESC, TF, TGIF1, THBS2, TM4SF4, TMC5, TMEM164, TMEM255A, TMEM47, TNFAIP6, TNFRSF10B, TPM2,
TRIM2, TSPAN8, TUBB2B, TUFT1, TWIST1, TXNIP, TYRP1, UBE2M, UCHL1, VAMP3, VAT1, VCL, VDAC1, VEGFA, VPREB1, WSB1, XK, XPO7, ZBTB20, ZNF117, ZNF331, ZNF589

Gene list: Endecaphyllin-X
